tp63_16885358_squamous_epithelia_lof_human_gpl570_gds2088
Homo sapiens, Harmonizome dataset GEO Signatures of Differentially Expressed Genes for Transcription Factor Perturbations

Study: GDS2088
Link: http://www.ncbi.nlm.nih.gov/geo/query/acc.cgi?acc=GDS2088
Set type: transcription factor perturbation
Association: gene-transcription factor associations by differential expression of gene following perturbation of transcription factor
Measurement: gene expression by microarray

Increased expression (75):
PSG1, APBB2, BCAS1, SEMA3D, CFAP91, NAPB, SLC49A3, RIF1, MYH11, UNC13C, EVX1, CLEC4D, CCDC85A, DISP3, H2AC14, AFP, RAB11FIP4, HLA-F-AS1, NUDT16, TAT, H2BC5, CFAP206, BAIAP2-DT, SEPTIN2, ZSWIM8,
NOL7, CYP2C8, HCRTR2, ALB, TMEM51-AS1, SNORA65, GLYR1, MDS2, FAM182A, VASH2, TESK2, GPM6B, PCDHB4, RNF175, SLC26A11, ESRG, FOXJ2, KCNK10, KIF1C, PNPLA2, MIB2, ISYNA1, PCAT4, CPS1, BHLHE22,
TMEM26, PHLPP1, CLEC10A, PPP1R3B, SH3BP2, ADAMTSL5, ERBB3, WDTC1, SIRPA, WDR1, TMC6, SHISA9, ADH6, DYRK1A, NMRAL1, CADM3, DNAH1, SPECC1L, IFNA6, CYP11B1, CELF5, CTBP1-DT, ADAMTSL1, TMEM108, AKAP12

Decreased expression (98):
- WDR73 (WD repeat domain 73)
- WDR55 (WD repeat domain 55)
- ENOPH1 (enolase-phosphatase 1)
- PLA2G1B (phospholipase A2 group IB)
- ATP2C2 (ATPase secretory pathway Ca2+ transporting 2)
- OXGR1 (oxoglutarate receptor 1)
- MDM2 (MDM2 proto-oncogene)
- STAM2 (signal transducing adaptor molecule 2)
- SHLD1 (shieldin complex subunit 1)
- SEPTIN7 (septin 7)
- SPRYD3 (SPRY domain containing 3)
- TERF2 (telomeric repeat binding factor 2)
- FAHD2A (fumarylacetoacetate hydrolase domain containing 2A)
- GINS3 (GINS complex subunit 3)
- NOX1 (NADPH oxidase 1)
- EGLN2 (egl-9 family hypoxia inducible factor 2)
- SIM1 (SIM bHLH transcription factor 1)
- LATS1 (large tumor suppressor kinase 1)
- ARHGAP22 (Rho GTPase activating protein 22)
- FBXO30 (F-box protein 30)
- HTRA2 (HtrA serine peptidase 2)
- LINC00923 (long independently transcribed non-coding RNA 923)
- METTL5 (methyltransferase 5, N6-adenosine)
- PECR (peroxisomal trans-2-enoyl-CoA reductase)
- LRP11 (LDL receptor related protein 11)
- MINDY2 (MINDY lysine 48 deubiquitinase 2)
- CHST9 (carbohydrate sulfotransferase 9)
- HNRNPD (heterogeneous nuclear ribonucleoprotein D)
- FLVCR1 (FLVCR choline and heme transporter 1)
- DDX3Y (DEAD-box helicase 3 Y-linked)
- LOC100133862
- CCDC61 (coiled-coil domain containing 61)
- CIBAR1 (CBY1 interacting BAR domain containing 1)
- DKC1 (dyskerin pseudouridine synthase 1)
- UTP3 (UTP3 small subunit processome component)
- RAPGEF5 (Rap guanine nucleotide exchange factor 5)
- LOC283112
- TIAM1 (TIAM Rac1 associated GEF 1)
- LILRB5 (leukocyte immunoglobulin like receptor B5)
- KRTAP19-1 (keratin associated protein 19-1)
- SF3B5 (splicing factor 3b subunit 5)
- TACC2 (transforming acidic coiled-coil containing protein 2)
- SPATS2 (spermatogenesis associated serine rich 2)
- SNRNP27 (small nuclear ribonucleoprotein U4/U6.U5 subunit 27)
- FBXO2 (F-box protein 2)
- PHETA1 (PH domain containing endocytic trafficking adaptor 1)
- TBC1D24 (TBC1 domain family member 24)
- PDE4DIP (phosphodiesterase 4D interacting protein)
- ATP5MC3 (ATP synthase membrane subunit c locus 3)
- VWA8 (von Willebrand factor A domain containing 8)
- LAG3 (lymphocyte activating 3)
- MRM1 (mitochondrial rRNA methyltransferase 1)
- ACBD6 (acyl-CoA binding domain containing 6)
- DUSP9 (dual specificity phosphatase 9)
- MTTP (microsomal triglyceride transfer protein)
- GKAP1 (G kinase anchoring protein 1)
- HELB (DNA helicase B)
- RGR (retinal G protein coupled receptor)
- IL21R (interleukin 21 receptor)
- SFSWAP (splicing factor SWAP)
- TECTA (tectorin alpha)
- GART (phosphoribosylglycinamide formyltransferase, phosphoribosylglycinamide synthetase, phosphoribosylaminoimidazole synthetase)
- FAAP20 (FA core complex associated protein 20)
- HLA-DOB (major histocompatibility complex, class II, DO beta)
- HPS4 (HPS4 biogenesis of lysosomal organelles complex 3 subunit 2)
- MIER3 (MIER family member 3)
- INPP1 (inositol polyphosphate-1-phosphatase)
- CEP120 (centrosomal protein 120)
- ARL15 (ARF like GTPase 15)
- STAMBP (STAM binding protein)
- SIRPB1 (signal regulatory protein beta 1)
- RGS22 (regulator of G protein signaling 22)
- CHI3L1 (chitinase 3 like 1)
- SLC5A7 (solute carrier family 5 member 7)
- COL4A5 (collagen type IV alpha 5 chain)
- MCAM (melanoma cell adhesion molecule)
- INTS4 (integrator complex subunit 4)
- TM9SF3 (transmembrane 9 superfamily member 3)
- CXCR2 (C-X-C motif chemokine receptor 2)
- APOA2 (apolipoprotein A2)
- LINC00052 (long independently transcribed non-coding RNA 52)
- SAMSN1 (SAM domain, SH3 domain and nuclear localization signals 1)
- HSD17B12 (hydroxysteroid 17-beta dehydrogenase 12)
- LARGE1 (LARGE xylosyl- and glucuronyltransferase 1)
- OPRM1 (opioid receptor mu 1)
- NUP88 (nucleoporin 88)
- LILRA2 (leukocyte immunoglobulin like receptor A2)
- POSTN (periostin)
- ARG1 (arginase 1)
- KCNJ1 (potassium inwardly rectifying channel subfamily J member 1)
- FAABTP (fatty acid amide binding transmembrane protein)
- DENND1B (DENN domain containing 1B)
- SLF2 (SMC5/6 complex localization factor 2)
- ADAMTS18 (ADAM metallopeptidase with thrombospondin type 1 motif 18)
- TRPV2 (transient receptor potential cation channel subfamily V member 2)
- XPO1 (exportin 1)
- TWIST2 (twist family bHLH transcription factor 2)
- NAALADL2 (N-acetylated alpha-linked acidic dipeptidase like 2)
